CPC004 HEPG2 6H-cyclosporine-10.0
Homo sapiens, Enrichr library LINCS L1000 Chem Pert

Set type: genes differentially expressed after treatment with a drug or compound
Resource: https://clue.io/

Up-regulated or higher (52):
- ADH5 (alcohol dehydrogenase 5 (class III), chi polypeptide)
- AOX1 (aldehyde oxidase 1)
- ARHGEF3 (Rho guanine nucleotide exchange factor 3)
- ATP11B (ATPase phospholipid transporting 11B (putative))
- BIN1 (bridging integrator 1)
- C5 (complement C5)
- CAPN1 (calpain 1)
- CHCHD7 (coiled-coil-helix-coiled-coil-helix domain containing 7)
- DNAJB4 (DnaJ heat shock protein family (Hsp40) member B4)
- EDA2R (ectodysplasin A2 receptor)
- FAM149B1 (family with sequence similarity 149 member B1)
- GDI2 (GDP dissociation inhibitor 2)
- GPRASP3 (G protein-coupled receptor associated sorting protein family member 3)
- H2BC8 (H2B clustered histone 8)
- HSPA13 (heat shock protein family A (Hsp70) member 13)
- HTR5A (5-hydroxytryptamine receptor 5A)
- KCNK7 (potassium two pore domain channel subfamily K member 7)
- MCOLN1 (mucolipin TRP cation channel 1)
- NPEPL1 (aminopeptidase like 1)
- PLSCR2 (phospholipid scramblase 2)
- PLXDC1 (plexin domain containing 1)
- PLXNA1 (plexin A1)
- PODXL (podocalyxin like)
- POLR1HASP (POLR1H antisense, pseudogene)
- POLR3F (RNA polymerase III subunit F)
- RBM15B (RNA binding motif protein 15B)
- RFPL2 (ret finger protein like 2)
- RFX1 (regulatory factor X1)
- RIMS2 (regulating synaptic membrane exocytosis 2)
- RPA1 (replication protein A1)
- RPA2 (replication protein A2)
- RPL18 (ribosomal protein L18)
- SLC22A1 (solute carrier family 22 member 1)
- SLC29A1 (solute carrier family 29 member 1 (Augustine blood group))
- SLC30A10 (solute carrier family 30 member 10)
- SLC38A6 (solute carrier family 38 member 6)
- SLC3A2 (solute carrier family 3 member 2)
- SNAPC3 (small nuclear RNA activating complex polypeptide 3)
- SSTR3 (somatostatin receptor 3)
- XK (X-linked Kx blood group antigen, Kell and VPS13A binding protein)
- ZNF839 (zinc finger protein 839)
- ZNF84 (zinc finger protein 84)
- ZNF93 (zinc finger protein 93)
- ZNHIT1 (zinc finger HIT-type containing 1)
- ZNRF4 (zinc and ring finger 4)
- ZP2 (zona pellucida glycoprotein 2)
- ZPBP (zona pellucida binding protein)
- ZRSR2 (zinc finger CCCH-type, RNA binding motif and serine/arginine rich 2)
- ZSCAN12 (zinc finger and SCAN domain containing 12)
- ZSCAN16 (zinc finger and SCAN domain containing 16)
- ZYX (zyxin)
- ZZEF1 (zinc finger ZZ-type and EF-hand domain containing 1)

Down-regulated or lower (21):
- AGRN (agrin)
- AP3D1 (adaptor related protein complex 3 subunit delta 1)
- AQP1 (aquaporin 1 (Colton blood group))
- ASGR2 (asialoglycoprotein receptor 2)
- BCKDHB (branched chain keto acid dehydrogenase E1 subunit beta)
- CACFD1 (calcium channel flower domain containing 1)
- CEP135 (centrosomal protein 135)
- CPSF7 (cleavage and polyadenylation specific factor 7)
- CRYGC (crystallin gamma C)
- HFE (homeostatic iron regulator)
- KCNJ12 (potassium inwardly rectifying channel subfamily J member 12)
- POU5F1P4 (POU class 5 homeobox 1 pseudogene 4)
- SHC1 (SHC adaptor protein 1)
- ZNF862 (zinc finger protein 862)
- ZSCAN18 (zinc finger and SCAN domain containing 18)
- ZSCAN2 (zinc finger and SCAN domain containing 2)
- ZSCAN5A (zinc finger and SCAN domain containing 5A)
- ZSWIM1 (zinc finger SWIM-type containing 1)
- ZWILCH (zwilch kinetochore protein)
- ZXDB (zinc finger X-linked duplicated B)
- ZXDC (ZXD family zinc finger C)
